# Lead (II) Acetate-600 mg/kg in Saline-Rat-Liver-3d

Organism: Rattus norvegicus
Source: Enrichr library DrugMatrix
Set type: genes differentially expressed in rat or human cells and tissues after a compound
Resource: https://ntp.niehs.nih.gov/drugmatrix/

Up-regulated or higher (273):
Rida, Rsl1d1, Farsb, Ran, RGD1561181, Glod5, Sds, Tacr1, Msrb1, Btf3, Yipf5, Isca2, Immt, Wdr12, Fmo1, Use1, Gsr, Pgcka1, Grpel1, Cox7a2l, Jade1, Ankrd46, Itih4, Id2, RGD1563521,
Zeb1, Ndfip1, Ndufb11, Pc, Dcxr, Tmem205, Cmbl, Ccl22, Mgst1, Pianp, Skic8, Cib2, Emc3, Apoa1, Manf, Mbl1, Gchfr, Tmem14c, Enpp2, Pxmp4, Nr0b2, Timm23, Churc1, Pold4, Glul,
Arg1, Cyp1a2, Ivns1abp, Plpbp, Agt, Rpl10a, Rps8, Hmgb1, Ndufs6, Mtx2, Pfdn5, Adra2b, Pbld1, Wfdc2, Srd5a2, As3mt, Clta, Rpl23, Uxt, Rpl10, Vps29, Prdx4, Uba2, Jagn1, Smad5,
Mrpl32, Bri3, Uqcrh, Atp5pb, Gpat4, Eif4a1, Amacr, Pccb, Rps20, Rab5if, Rps17, Smim7, Rbp1, Rps5, Nupr1, C4bpb, Arf4, Mrpl41, Eif2s1, Icam1, Rpl32, Dnaja2, Hsd17b10, Sephs2, Tm4sf4,
Nlgn2, Nifk, Zfand6, Tpt1, Ttc1, Selenoh, Rcl1, Psma2, Smim26, Calm2, Ccl6, Erlin1, Trappc13, Sfr1, Atp6v1f, Hspa8, Eif2s2, Hprt1, Sult1a1, Fth1, Retreg1, Slc40a1, Sult1e1, Cfi, Mrps7,
Fgb, Cxcl1, Timm10, C1qbp, Itih3, Mrpl17, Cyp3a23-3a1, Spp2, Timm8a1, Inmt, LOC679725, Fmo5, Hsd17b2, Sorbs1, Rraga, Ppcs, Ebpl, Gys2, Apoc1, Ube2b, Snx5, Cmc1, Hdip1, Sdhd, Gnpnat1,
Pts, C2, Rps10, Rnase4, Tomm20, Cstb, Serpina3c, Map2k5, Decr1, Pnpla2, Trir, Cela1, Tmt1a, Hypk, Plac8, Pecr, Pxmp2, Ahcy, Tbca, Chpt1, Vdac3, Cisd1, Popdc2, Tp53i13, Mrps33,
Adora3, Rpsa, Cyp2e1, Pfkfb1, Gemin6, Proc, Akap4, Cdv3l1, Zc3h15-ps3, Aldh6a1, Pabir1, Mat1a, Rpl35a, Herpud1, Rdh16, Nit2, Psma6, Banf1, Babam2, Rps7-ps20, Stat3, Cdk9, Dsp, Ang, Cyp3a18,
Oas1k, Mat2b, Crym, Ltap1, Hmga2, Ctsl, Lrpprc, Mpc1, Nr1i2, Smpdl3a, Hsbp1, Cyp2c22, Cltc, Ugt2b15, C1qc, Ndufb8, Capn6, Cks1b, Atp5f1c, Tgoln2, Dnajb9, Usp18, Gnmt, Slc37a4, Hsd3b7,
Cpt1a, Smim14, Klhl24, Eef1b2, Atp5f1a, Mtss1, Psmb2, Ndufs2, Cyp2c11, Sec23b, Gdf15, Fbxo9, Asgr1, Alb, Gc, Uqcrc2, Prdx1, Serpina10, Tmem256, Psmb4, Mrpl43, Rnd2, Rps6, Lamtor2, Ibsp,
Mrps28, Apoa2, Gch1, Fmo3, Capn15, Cyb5a, Nme2, Apoe, Hp, Hacl1, Sar1b, Pon2, Rps11, Ephx1, Txn1, Cib1, Ppif, Rbis, Atp5mf, Cdo1, Mrps35, Hadh, Pfdn1

Down-regulated or lower (327):
Aadac, Abcb11, Abcc6, Acaa1b, Acaa2, Acadl, Acads, Acadvl, Acly, Acox2, Acp2, Acsl1, Acsl3, Acsl4, Acss2, Adh1c, Adipor2, Adtrp, Agpat2, Agxt2, Aif1, Aifm1, Akr1a1, Akr1c3, Akr1d1,
Alad, Alas2, Alcam, Aldh3a2, Amfr, Aox1, Apcs, Apoa5, Arap1, Arhgef19, Asic3, Tat, Atp5mc2, Atp5mc3, Avpr1a, Azgp1, Baat, Bckdhb, Bkgd, Bmal1, Bsg, C4bpa, C9, Ca3, Calm3,
Canx, Carhsp1, Cavin3, Cbs, Ccdc126, Ccdc47, Cd302, Cdc50a, Cdh1, Cebpa, Chka, Clpx, Cmtr1, Coa5, Comt, Copz1, Cox7b, Cp, Cpb2, Csrp1, Ctdsp1, Cth, Ctsc, Cxcl12, Cyp2c6,
Cyp2f4, Cyp51, Cyp7a1, Dab2ip, Ddc, Dgat2, Dhrs1, Dhrs3, Diaph1, Dio1, Dnaaf9, Uox, Dnpep, Dpp4, Dpys, Dram2, Ebp, Echdc1, Echdc2, Echs1, Eef2, Ei24, Eif5, Enpep, Enpp3,
Ephx2, F10, Fabp1, Fads1, Fads2, Fahd2a, Fasn, Fbxo7, Fbxw5, Fdft1, Fetub, Ftcd, Furin, G0s2, G6pc1, Gamt, Gbe1, Gck, Gckr, Gk, Gnb1, Grhpr, Gsta2, Gstm1, Gstt3,
Gucy1b2, H1f0, Haao, Hacd2, Hal, Hao2, Helz2, Hhex, Hibadh, Hmgcs1, Hnrnpk, Hnrnpm, Hpn, Hrg, Hsd17b6, HSD3B, Hspa5, Hspe1, Idi1, Ier2, Insig2, Ip6k1, Ivd, Kank1, Kcna2,
Kctd6, Kdelr1, Khk, Pnp, Kynu, Lcat, Lcn2, Ldha, Ldhal1, Lhpp, Litaf, Lman1, LOC100125365, LOC120101643, LOC302085, LOC685548, Lrp1, Lsr, Lypla2, Macrod1, Mal2, Manba, Map4k3, Mbd3, Me1,
Mgat3, Mgat4b, Mif, Mpnd, Mpp1, Mrfap1, Mrpl28, Mrps16, Msmo1, Mtarc1, Mtarc2, Mvd, Mvk, Myd88, Myh9, Napa, Ndufa3, Ndufb10, Nit1, Nomo1, Notch2, Nr1h4, Nrep, Nsdhl, Orm1,
Osgin1, P4hb, Papss2, Pck1, Pdia3, Pdia4, Peli1, Pemt, Pex13, Pex5, Pgap6, Pgk1, Pgrmc1, Pgrmc2, Phb2, Phlda3, Pigr, Pitpnb, Pkdcc, Pkig, Pklr, Plau, Plcg1, Plg, Plpp3,
Pmpca, Pmvk, Pnrc1, Pon1, Ppdpf, Ppp1r3c, Ppp2r1b, Prlr, Prodh2, Prph, Psmb3, Psmd4, Psme4, Psmg1, Pttg1ip, R3hdm2, Rab29, Rab38, Rai14, Rbm8a, Rcbtb2, Rdh11, Reep6, Retsat, RGD1564906,
RGD1565157, Rnf10, Rnf8, Rpl18, Rpl39, Rpl6, Rps19, Rrp7a, RT1-Da, Samm50, Sc5d, Scp2, Sdhb, Selenop, Septin9, Serpina3m, Serpind1, Serping1, Sert1, Sf3b2, Shmt2, Sigmar1, Slc10a1, Slc19a2, Slc22a18,
Slc22a7, Slc25a25, Slc27a2, Slc39a8, Slco2b1, Smpd1, Snw1, Sod2, Sparc, Srd5a1, Srsf5, St3gal6, Stac3, Stbd1, Sub1, Sult2a1, Sumo3, Swi5, Taldo1, Tcea3, Tent2, Tle5, Tln2, Tmed7, Tmed9,
Tmem176a, Tmem97, Tmpo, Tnfrsf9, Tollip, Tram1, Trim28, Tsc22d1, Tsku, Tst, Ttn, Tubb4b, Txndc15, Txnip, Ube2f, Ubl3, Ubqln1, Ugdh, Upb1, Uso1, Vkorc1, Vtn, Wbp1l, Wbp2, Xpo7,
Zfp36l1, Znrf1
